Set: CPC020 MCF7 6H-ethacrynic acid-10.0
Species: Homo sapiens
Database: Enrichr library LINCS L1000 Chem Pert
Set type: genes differentially expressed after treatment with a drug or compound
Resource: https://clue.io/

Up-regulated or higher (23):
USP14 ALDOB MBNL2 IMPG1 RNF34 INVS HEG1 MELK RITA1 HSPH1 ARRB2 ATP6V1E1 CLN3 ZNF586 PTK2B DTL IGHM TMEM258 LOXL1 ACKR1 PRB1 DNAJC4 CTSZ

Down-regulated or lower (31):
AAK1, SLC38A6, HAVCR1, RIMS2, ZNF862, PLSCR2, ZNF821, DNTTIP2, SLC30A10, H4C4, SYNRG, KHNYN, EIF4B, SPIDR, SLC27A3, HYOU1, TBC1D1, COMT, SNAPC3, DTNA, SLC29A1, AKR7A3, YRDC, FEZ2, RNASEH2A,
AOX1, PLSCR4, IDH3A, P2RY14, ACSF2, RBCK1
